Gene list: BRD-K77795481
Species: Homo sapiens
Database: Harmonizome dataset LINCS L1000 CMAP Chemical Perturbation Consensus Signatures
Set type: small molecule perturbation
Association: gene-small molecule associations by differential expression of gene following small molecule perturbation
Measurement: gene expression by L1000 assay

Increased expression (47):
NDST3, CLEC5A, FBXO42, GLDC, MAST2, PTDSS1, CASP10, POU3F2, NR2F6, RPS4Y1, ATP1B3, MAP4K4, ELAVL2, UNC5C, CD1A, RARS2, GAN, RGS20, MGAT4A, CAMK2N1, SIX6, ZNF613, ARID4B, OTOR, RPS5,
CBFA2T2, PDHX, BCO1, XPO4, ASAP2, RAP1GDS1, PSMD4, TADA2A, IL17A, CNGA3, RPE65, TMLHE, ABCG2, LOC283683, COLGALT2, NOX3, MKRN3, ARAP2, ACP6, KCTD12, GPR85, SLC17A6

Decreased expression (36):
- ELP1 (elongator acetyltransferase complex subunit 1)
- SH3BP5 (SH3 domain binding protein 5)
- ENOSF1 (enolase superfamily member 1)
- DUSP3 (dual specificity phosphatase 3)
- PLSCR3 (phospholipid scramblase 3)
- NGRN (neugrin, neurite outgrowth associated)
- HOXC5 (homeobox C5)
- PTK2 (protein tyrosine kinase 2)
- CXCR1 (C-X-C motif chemokine receptor 1)
- RBM19 (RNA binding motif protein 19)
- MAP7 (microtubule associated protein 7)
- LINC00574 (long independently transcribed non-coding RNA 574)
- GNAI1 (G protein subunit alpha i1)
- KRTAP5-8 (keratin associated protein 5-8)
- CLU (clusterin)
- GALR3 (galanin receptor 3)
- PAX5 (paired box 5)
- KSR1 (kinase suppressor of ras 1)
- SLC5A5 (solute carrier family 5 member 5)
- HTATIP2 (HIV-1 Tat interactive protein 2)
- ETS2 (ETS proto-oncogene 2, transcription factor)
- IL12RB2 (interleukin 12 receptor subunit beta 2)
- CEP57 (centrosomal protein 57)
- CISH (cytokine inducible SH2 containing protein)
- PCDH11X (protocadherin 11 X-linked)
- MTSS1 (MTSS I-BAR domain containing 1)
- FNDC11 (fibronectin type III domain containing 11)
- PTGIR (prostaglandin I2 receptor)
- BCL6 (BCL6 transcription repressor)
- FAM53B (family with sequence similarity 53 member B)
- TMEM53 (transmembrane protein 53)
- PPP2R5D (protein phosphatase 2 regulatory subunit B'delta)
- LRFN4 (leucine rich repeat and fibronectin type III domain containing 4)
- CTF1 (cardiotrophin 1)
- RAB26 (RAB26, member RAS oncogene family)
- ONECUT1 (one cut homeobox 1)
